Gene list: CPC003 VCAP 24H-leoidin dimethyl ether-10.0
Species: Homo sapiens
Database: Enrichr library LINCS L1000 Chem Pert
Set type: genes differentially expressed after treatment with a drug or compound
Resource: https://clue.io/

Up-regulated or higher (134):
- ABCC5 (ATP binding cassette subfamily C member 5)
- ABCC6 (ATP binding cassette subfamily C member 6)
- ACAA2 (acetyl-CoA acyltransferase 2)
- ADAT1 (adenosine deaminase tRNA specific 1)
- ALG12 (ALG12 alpha-1,6-mannosyltransferase)
- ALPK1 (alpha kinase 1)
- ANGPT2 (angiopoietin 2)
- APMAP (adipocyte plasma membrane associated protein)
- APOE (apolipoprotein E)
- AQP7 (aquaporin 7)
- ARF6 (ARF GTPase 6)
- ARHGAP22 (Rho GTPase activating protein 22)
- ARID4B (AT-rich interaction domain 4B)
- ARMH3 (armadillo like helical domain containing 3)
- ASAH1 (N-acylsphingosine amidohydrolase 1)
- ASB4 (ankyrin repeat and SOCS box containing 4)
- ASMTL (acetylserotonin O-methyltransferase like)
- ATN1 (atrophin 1)
- ATP2C1 (ATPase secretory pathway Ca2+ transporting 1)
- BICD2 (BICD cargo adaptor 2)
- BTBD7 (BTB domain containing 7)
- CACYBP (calcyclin binding protein)
- CAD (carbamoyl-phosphate synthetase 2, aspartate transcarbamylase, and dihydroorotase)
- CAST (calpastatin)
- CCKAR (cholecystokinin A receptor)
- CCNB2 (cyclin B2)
- CCND2 (cyclin D2)
- CDC14B (cell division cycle 14B)
- CDC42EP4 (CDC42 effector protein 4)
- COL4A3 (collagen type IV alpha 3 chain)
- COMMD8 (COMM domain containing 8)
- COPZ1 (coat protein complex I subunit zeta 1)
- CROCCP3 (CROCC pseudogene 3)
- CYP1A2 (cytochrome P450 family 1 subfamily A member 2)
- CYP2C9 (cytochrome P450 family 2 subfamily C member 9)
- CYP2R1 (cytochrome P450 family 2 subfamily R member 1)
- DBP (D-box binding PAR bZIP transcription factor)
- DDB1 (damage specific DNA binding protein 1)
- DEFB1 (defensin beta 1)
- DNMT1 (DNA methyltransferase 1)
- EGFR (epidermal growth factor receptor)
- EIF2B3 (eukaryotic translation initiation factor 2B subunit gamma)
- ELL2 (elongation factor for RNA polymerase II 2)
- ENPP1 (ectonucleotide pyrophosphatase/phosphodiesterase 1)
- ESR1 (estrogen receptor 1)
- GFUS (GDP-L-fucose synthase)
- GNAT1 (G protein subunit alpha transducin 1)
- GTPBP8 (GTP binding protein 8)
- HACL2 (2-hydroxyacyl-CoA lyase 2)
- HLA-DRA (major histocompatibility complex, class II, DR alpha)
- HMBS (hydroxymethylbilane synthase)
- HNRNPH2 (heterogeneous nuclear ribonucleoprotein H2)
- HOMER2 (homer scaffold protein 2)
- HS3ST3A1 (heparan sulfate-glucosamine 3-sulfotransferase 3A1)
- ICAM2 (intercellular adhesion molecule 2)
- IER3 (immediate early response 3)
- IFRD1 (interferon related developmental regulator 1)
- INF2 (inverted formin 2)
- INO80B (INO80 complex subunit B)
- IPPK (inositol-pentakisphosphate 2-kinase)
- ITGA1 (integrin subunit alpha 1)
- ITGA2B (integrin subunit alpha 2b)
- ITPR1 (inositol 1,4,5-trisphosphate receptor type 1)
- KARS1 (lysyl-tRNA synthetase 1)
- KATNA1 (katanin catalytic subunit A1)
- KDM4A (lysine demethylase 4A)
- KDM5B (lysine demethylase 5B)
- KERA (keratocan)
- KLHL27 (kelch like family member 27)
- KLHL9 (kelch like family member 9)
- KRT18 (keratin 18)
- KRT31 (keratin 31)
- LAMP2 (lysosome associated membrane protein 2)
- LAP3 (leucine aminopeptidase 3)
- LAPTM4A (lysosomal protein transmembrane 4 alpha)
- LCN2 (lipocalin 2)
- LGI2 (leucine rich repeat LGI family member 2)
- LGR4 (leucine rich repeat containing G protein-coupled receptor 4)
- LILRA5 (leukocyte immunoglobulin like receptor A5)
- MACF1 (microtubule actin crosslinking factor 1)
- MAMLD1 (mastermind like domain containing 1)
- MEAK7 (MTOR associated protein MEAK7)
- MMP2 (matrix metallopeptidase 2)
- MOG (myelin oligodendrocyte glycoprotein)
- MPZL1 (myelin protein zero like 1)
- MVB12B (multivesicular body subunit 12B)
- MYO1F (myosin IF)
- NCK1 (NCK adaptor protein 1)
- NOX1 (NADPH oxidase 1)
- NPAS2 (neuronal PAS domain protein 2)
- NPHS1 (NPHS1 adhesion molecule, nephrin)
- NPR1 (natriuretic peptide receptor 1)
- NRXN2 (neurexin 2)
- NUDT9 (nudix hydrolase 9)
- OSBPL7 (oxysterol binding protein like 7)
- P2RY13 (purinergic receptor P2Y13)
- PGGT1B (protein geranylgeranyltransferase type I subunit beta)
- PLA2G2E (phospholipase A2 group IIE)
- PPFIBP2 (PPFIB scaffold protein 2)
- PPIA (peptidylprolyl isomerase A)
- PPP6R1 (protein phosphatase 6 regulatory subunit 1)
- PRAMEF11 (PRAME family member 11)
- PRKCH (protein kinase C eta)
- PRKX (protein kinase cAMP-dependent X-linked catalytic subunit)
- PRPF18 (pre-mRNA processing factor 18)
- PRR16 (proline rich 16)
- PTCD1 (pentatricopeptide repeat domain 1)
- PTMA (prothymosin alpha)
- RNF167 (ring finger protein 167)
- SERPINA6 (serpin family A member 6)
- SFRP1 (secreted frizzled related protein 1)
- SOX11 (SRY-box transcription factor 11)
- SPICE1 (spindle and centriole associated protein 1)
- STK38 (serine/threonine kinase 38)
- SYNRG (synergin gamma)
- SYT11 (synaptotagmin 11)
- TAF6 (TATA-box binding protein associated factor 6)
- TAPBPL (TAP binding protein like)
- TAX1BP1 (Tax1 binding protein 1)
- TBC1D1 (TBC1 domain family member 1)
- TBX10 (T-box transcription factor 10)
- TCTN1 (tectonic family member 1)
- TJAP1 (tight junction associated protein 1)
- TM6SF1 (transmembrane 6 superfamily member 1)
- TM9SF1 (transmembrane 9 superfamily member 1)
- TOMM34 (translocase of outer mitochondrial membrane 34)
- TPI1 (triosephosphate isomerase 1)
- UGDH (UDP-glucose 6-dehydrogenase)
- WDR7 (WD repeat domain 7)
- WSB1 (WD repeat and SOCS box containing 1)
- ZBTB24 (zinc finger and BTB domain containing 24)
- ZNF10 (zinc finger protein 10)
- ZNF407 (zinc finger protein 407)
- ZNF493 (zinc finger protein 493)

Down-regulated or lower (90):
- CD47 (CD47 molecule)
- EMC7 (ER membrane protein complex subunit 7)
- CCL4 (C-C motif chemokine ligand 4)
- PLEKHJ1 (pleckstrin homology domain containing J1)
- ZNF91 (zinc finger protein 91)
- NMT1 (N-myristoyltransferase 1)
- ADD3 (adducin 3)
- FLAD1 (flavin adenine dinucleotide synthetase 1)
- AKAP9 (A-kinase anchoring protein 9)
- FNDC11 (fibronectin type III domain containing 11)
- ZSCAN2 (zinc finger and SCAN domain containing 2)
- ANXA11 (annexin A11)
- PTPRJ (protein tyrosine phosphatase receptor type J)
- EPOR (erythropoietin receptor)
- ELK1 (ETS transcription factor ELK1)
- HLF (HLF transcription factor, PAR bZIP family member)
- ARPP19 (cAMP regulated phosphoprotein 19)
- DNAJC4 (DnaJ heat shock protein family (Hsp40) member C4)
- DICER1 (dicer 1, ribonuclease III)
- GARRE1 (granule associated Rac and RHOG effector 1)
- EXOC7 (exocyst complex component 7)
- TIPARP (TCDD inducible poly(ADP-ribose) polymerase)
- RAE1 (ribonucleic acid export 1)
- OXA1L (OXA1L mitochondrial inner membrane insertase)
- DMWD (DM1 locus, WD repeat containing)
- USP14 (ubiquitin specific peptidase 14)
- TJP1 (tight junction protein 1)
- HLA-DMA (major histocompatibility complex, class II, DM alpha)
- EXTL1 (exostosin like glycosyltransferase 1)
- AKR1C1 (aldo-keto reductase family 1 member C1)
- CMPK1 (cytidine/uridine monophosphate kinase 1)
- PRKACA (protein kinase cAMP-activated catalytic subunit alpha)
- MAST2 (microtubule associated serine/threonine kinase 2)
- HNRNPL (heterogeneous nuclear ribonucleoprotein L)
- RETREG2 (reticulophagy regulator family member 2)
- ABCF3 (ATP binding cassette subfamily F member 3)
- HHEX (hematopoietically expressed homeobox)
- PLXND1 (plexin D1)
- KDM3A (lysine demethylase 3A)
- GOLGB1 (golgin B1)
- ICAM1 (intercellular adhesion molecule 1)
- CCDC22 (CCC complex scaffolding subunit CCDC22)
- CCP110 (centriolar coiled-coil protein 110)
- ZSCAN18 (zinc finger and SCAN domain containing 18)
- ZNF83 (zinc finger protein 83)
- DPYD (dihydropyrimidine dehydrogenase)
- BMP10 (bone morphogenetic protein 10)
- CSTF1 (cleavage stimulation factor subunit 1)
- YJU2 (YJU2 splicing factor homolog)
- B9D2 (B9 domain containing 2)
- SLC26A1 (solute carrier family 26 member 1)
- JMJD6 (jumonji domain containing 6, arginine demethylase and lysine hydroxylase)
- HSBP1 (heat shock factor binding protein 1)
- DHRS2 (dehydrogenase/reductase 2)
- FAM163A (family with sequence similarity 163 member A)
- CYP51A1 (cytochrome P450 family 51 subfamily A member 1)
- KIF14 (kinesin family member 14)
- AFF1 (ALF transcription elongation factor 1)
- PAX8 (paired box 8)
- TMT1A (thiol methyltransferase 1A)
- PVRIG (PVR related immunoglobulin domain containing)
- CENPS (centromere protein S)
- CAPRIN2 (caprin family member 2)
- ETV6 (ETS variant transcription factor 6)
- DOK4 (docking protein 4)
- IGFBP2 (insulin like growth factor binding protein 2)
- NALF2 (NALCN channel auxiliary factor 2)
- CHRNG (cholinergic receptor nicotinic gamma subunit)
- CEP83 (centrosomal protein 83)
- CASP2 (caspase 2)
- IGL (immunoglobulin lambda locus)
- RREB1 (ras responsive element binding protein 1)
- ZNF821 (zinc finger protein 821)
- ZNF862 (zinc finger protein 862)
- CPNE3 (copine 3)
- CPSF1 (cleavage and polyadenylation specific factor 1)
- COL8A1 (collagen type VIII alpha 1 chain)
- ILK (integrin linked kinase)
- ASAP2 (ArfGAP with SH3 domain, ankyrin repeat and PH domain 2)
- IGFBP1 (insulin like growth factor binding protein 1)
- CXCR3 (C-X-C motif chemokine receptor 3)
- WIPI1 (WD repeat domain, phosphoinositide interacting 1)
- LAMB4 (laminin subunit beta 4)
- CD40 (CD40 molecule)
- BEX4 (brain expressed X-linked 4)
- OPRM1 (opioid receptor mu 1)
- LINC00574 (long independently transcribed non-coding RNA 574)
- APBA1 (amyloid beta precursor protein binding family A member 1)
- CNTLN (centlein)
- ACVR2B (activin A receptor type 2B)
